Gene set: Perturb_13930_OE_DLG2_ERP119345
Species: Homo sapiens
Database: Harmonizome dataset PerturbAtlas Signatures of Differentially Expressed Genes for Gene Perturbations
Description: OE perturbation targeting DLG2 in neuroblastoma cell SH-SY5Y cell line (Study accession: ERP119345) (PerturbAtlas)
Set type: gene perturbation
Association: gene-gene perturbation associations by differential expression of gene A following perturbation of gene B
Measurement: gene expression by RNA-seq

Increased expression (100):
GNGT1 TNC TFPI2 BIRC3 BHLHE40 SFMBT2 CCDC33 LONRF2 NMNAT2 MMP24OS MPG THSD4 GAP43 PLXNA2 TRIB2 SLIT2 NEFH NEFM ARHGAP36 CACNA1A UNC13A OPRM1 NFASC GPR39 RNF144A
C3 TBX3 SGK1 RHOBTB3 PTPRN MYT1L COL4A1 COL4A2 TENT5A PDIA6 IGLON5 ECEL1 OSBPL3 KIF1A CAMK2N1 IGFBP3 GABRB3 PSMD1 SV2C MEN1 PRKCA LHFPL2 HOOK2 EGR1 GLB1L2
STRA6 NRCAM CTSB CPLX2 VGF SYT7 B3GAT1 PEG10 CUX2 DLG2 TMX4 NAP1L5 HTR2B UNC79 EML4 FSTL5 PLCXD3 PRSS12 VMP1 GALNT14 GAREM1 PHF21B GOLGA7B NRXN2 TUBB4A
RAB3C IGSF1 RFPL1 RELN TSHZ2 CRTAC1 RIMS4 PFKFB3 EDA2R BEND4 MARCHF11 NAT16 NSG2 INA KCNT1 ELMO1 SLC8A3 ITGA2 COLEC11 VEGFA ST8SIA3 GAL GBP2 ATP6V1C2 SGCE

Decreased expression (100):
VASH1, SARDH, TNS3, NEUROG2, COL3A1, PRDM8, CCDC80, ST8SIA6, MAGEA10, ROBO2, PDE3A, CHGA, LRBA, PTPRR, NELL2, DACH1, INSM2, HGF, TBX18, OPRD1, FREM1, CRABP2, SLC35E2B, MAB21L2, ARHGAP42,
TXNIP, IGF2, PDZRN3, MOXD1, CAMK4, RAB27B, PRPH, NANOS1, ALDH1A3, SESN3, TGM2, HS6ST2, KIRREL1, TBC1D2B, NREP, SFRP1, ISL1, PTPRB, YAP1, GALNT6, CACNA2D1, PTER, EFNB2, LHX9, CHRM3,
PPP1R12B, ANTXR2, TRIM56, H4C9, CLSTN2, CIAO3, ALX3, FRMD4B, MAPK7, VCAN, TRIL, CORIN, SLC6A17, C11orf96, RTRAF, STARD4, PDGFRA, MTMR11, EYA4, IL3RA, CHDH, PTGIR, ANKRD34A, SLC35D3, CYB5R2,
BMPR1B, UACA, CNTN3, TOX, NEBL, ATXN1, CDC37L1, ARHGEF28, FBXO8, DNAH11, MAP3K5, CDK11B, NUB1, AIFM2, TBPL1, IGDCC3, NDUFS7, TACC2, LTBP1, LSP1, FN1, MFAP4, SORL1, KRT86, IL20RA
